Organism: Mus musculus (genes given as human orthologs)
Source: Harmonizome dataset GEO Signatures of Differentially Expressed Genes for Gene Perturbations
Set type: gene perturbation
Association: gene-gene associations by differential expression of gene A following perturbation of gene B
Measurement: gene expression by microarray

Increased expression (215):
NMRAL1, IK, KDM2B, SRC, HPD, IDI1, MICU3, RHAG, SLFN12L, POFUT4, CD69, HNRNPAB, RGS4, ZDHHC2, SPATA4, CRIM1, TEX15, PPP1R17, ACRBP, PGGT1B, CAP2, PFKP, NUDT17, ENDOD1, RGS2,
BMPER, CUL9, SEH1L, SOCS7, EPB41L5, DKK2, VSIG10, GK, SLC4A1, TFCP2L1, KCNE3, MTHFD2L, FAM20C, GPN2, FOXC2, GRPEL2, MCAM, KANK4, SH3RF2, PIP5K1B, CFAP65, UQCR10, UGT2B7, TMEM45B, ARHGAP24,
SPEM1, TLL1, NIFK, ZC3H7B, ASB8, GMIP, FAM133B, SMOC2, PCDHB1, RALBP1, PPL, CRTAM, MGP, STC2, CHST7, TTC9, TSLP, TFPI, NT5C1B, PDGFD, ECT2L, NCAN, ACBD5, SLC24A1, EFNA5,
MAL, OR4D10, VAV3, DLD, LIPG, FLT1, HTR1A, DUSP1, TMPRSS7, LHFPL4, ADGRF5, LRCH2, SEMA3C, CBR4, SORT1, AOC2, TMEM171, GRK6, NSA2, LRWD1, SLC1A6, SEZ6, DUSP3, TGFB2, ABHD16B,
TNNC2, NAV3, MSRB2, TAF11, ZNF449, UPK3A, CITED1, OR13A1, PRICKLE1, PNMA2, RPL18, SLC6A17, ZNF521, TEC, WNT2, OR4D11, KCNV2, NEDD9, CDH15, DENND5B, SIPA1L2, GDF3, CES5A, TENT5D, GKN1,
MOGAT2, EFNB2, EDN1, MSH4, POPDC3, COLEC10, RGS12, APCDD1, CDH13, PRTG, ENPP2, CD109, FXYD5, SUSD4, MTRR, FLCN, BAG2, FAM135B, MAN1A1, CGNL1, GABBR2, TMEM215, APCS, CDH2, PRSS41,
SLCO1A2, NKX2-1, FAM43A, OLIG2, HCN4, GPNMB, PKNOX2, CHMP2B, OR2AP1, FASN, MFSD2A, COL12A1, MAPKAP1, SHISA6, CCN2, GASK1A, BEND3, INHBB, WNT5A, GALC, HBS1L, DMKN, LOXL1, EIF4E2, RASL11B,
SERINC2, LCORL, BAIAP2L1, PREX2, ST6GAL1, ADM, NPY1R, SACK1F, NPBWR1, MYRFL, NME1, LAMA5, PTCHD4, SFRP5, MAFF, TNFRSF8, NAF1, GALNS, ROPN1, RNF122, UCHL1, NLRP3, OR51B4, DSP, ABCB10,
TTC21A, LPL, BTBD3, RNF128, TUBA4A, KCNK10, HBE1, RNF121, GARIN1B, TXK, MYMK, TERB1, NEO1, STOML3, FGF9

Decreased expression (256):
ABCA5, ABCD2, ABLIM1, ACADM, ACY3, ADAM8, ADAP2, ADGRE1, ADTRP, AFAP1L2, ALDH1L2, ALDH3B1, ALDH6A1, AMFR, ANGPT1, ANKDD1B, ANKH, ANKRD33B, AOC3, APBB1, APOBEC1, AQP1, ARHGEF19, ARHGEF9, ARRDC4,
ASB11, ASGR2, ASIP, ASPN, ATP5F1C, BACE2, BCO2, BFSP2, BLVRB, BRAT1, CA13, CA6, CALB1, CASP4, CBR3, CCDC85A, CCL13, CCRL2, CDC42SE1, CDH1, CDH9, CDHR3, CDKN2B, CEP19, CHRNA2,
CIAO2B, CLCN1, CLEC11A, CLIP4, CNPY1, COTL1, COX4I1, CRABP2, CRIP1, CRYL1, CSAD, CSRP2, CTH, CTHRC1, CX3CL1, CXCL10, DDIT4L, DDOST, DDX41, DECR1, DHRS7, DMXL2, DNAH7, DYSF, DYTN,
E2F5, ECM1, EDIL3, EEF1A1, EEFSEC, EFEMP1, EGR1, ELOVL7, EMB, ENPP4, EPHB6, EXOSC5, FAM229B, FETUB, FMOD, FNBP1, FSD1, G6PC3, GALNT9, GAS2, GEM, GPR33, GUCY2C, H3C1, HAL,
HAS2, HEBP2, HGF, HMGCLL1, HOXB6, HS1BP3, HTR4, IFI35, IFI44, IFIT1B, IFT122, IGDCC3, IGFBP4, IGSF10, IL13RA1, IL18RAP, IL1R1, IL33R, IL6R, IL7, ISG20, JAG2, KCNA2, KCNG4, KCTD14,
KDM7A, KHDRBS3, KYAT3, LAMA2, LBP, LGALS9B, LGI3, LRRC4C, LRRCC1, LSAMP, LXN, LYNX1, MAD2L1, MANBA, MEIG1, MIMS2, MLH3, MME, MMP9, MRC2, MS4A3, MYO1B, MYOC, NARF, NAT9,
NAXE, NDN, NETO2, NEUROD4, NFKBIE, NMU, NOP14, NQO1, NUDT18, NUDT5, OR4D1, OR51S1, OR8J3, OSR1, OTOR, OTX2, PCBP3, PCK2, PCSK5, PENK, PERP, PFN1, PGS1, PINK1, PLA2G7,
PLAT, PLEKHG4, PLP1, POSTN, PPP2CA, PRAP1, PRSS16, PRUNE2, PSME1, PTN, RAB19, RAB3IL1, RACGAP1, RANGRF, REC8, RHBG, RIPK3, RPL8, RRAD, RRAS, RTF2, RTN4RL2, S100A16, S1PR3, SAMD9L,
SAR1B, SBK2, SERPINB1, SESN1, SFRP2, SHISA7, SLC16A4, SLC18B1, SLC2A9, SLC43A3, SLC46A1, SLC5A7, SLC7A11, SNX32, SOST, SPOCK2, ST13, STAB1, STRA8, SULF2, SULT1C2, SYNM, SYNPO2, SYNRG, SYT12,
TCP11L2, TDRD9, TES, TFF2, TGFBI, TGM5, THBS3, TMEM108, TMEM176A, TMEM176B, TMEM53, TRAPPC3L, TRIB3, TRIM42, TRIM5, TRIML1, TRUB1, TXNIP, VGF, VLDLR, VWA5B1, WIPF2, YPEL3, YWHAQ, ZCCHC7,
ZFAND1, ZMYM2, ZNF286A, ZNF518A, ZNF569, ZNF585A

Set: Fbxl10_OE_GDS4788_327_mouse_MEF fibroblast cell line
Study: GDS4788
Link: http://www.ncbi.nlm.nih.gov/geo/query/acc.cgi?acc=GDS4788
